# methotrexate DB00563 human GSE23687 sample 2541

Organism: Homo sapiens
Source: Enrichr library Drug Perturbations from GEO
Set type: genes differentially expressed after treatment with a drug or compound
Resource: http://www.ncbi.nlm.nih.gov/geo/

Up-regulated or higher (355):
TAOK1, IRF7, OTUD4, ZNF37A, OSBPL8, TPPP3, TRA2A, ZBTB7A, CLIP1, UCP2, LOC100129447, OGA, TRIM38, JUND, GUSBP15, KMT2C, SLC16A7, CMTM5, DOCK8, DDX39B, LINC00877, XRCC2, MS4A14, GNLY, SCARNA17,
CCL8, SMCHD1, TP53, BCL11B, LOC100130938, DNAJB14, RNF19B, ESF1, CXCL10, GLG1, SMG1P3, TNRC6B, HBA1, ZNF136, AGAP4, PRKD3, CAPN2, ZEB1, DDX24, MLEC, DBT, APPL1, USP16, GUCY1B1, MBTD1,
NFKBID, C19orf33, GNG11, EEA1, SF1, LILRA6, SMG1, DAPP1, PRRC2C, GFI1B, BAGE4, KLRF1, IFI16, SAMD9L, NRGN, MAP9, IFI44, CASP2, HOOK1, LOC202181, LIMA1, SUZ12P1, MLH3, TAF15, MORF4L2,
IFIT1, LOC101927027, ATRX, CYCS, TRIM11, SCAMP1, CXCL5, SYNC, CTSW, PHACTR2, LY6G6F, BBS4, GPATCH8, PDXDC2P, HELB, RHOB, PLAAT1, SIGLEC17P, TRIM73, PCNP, RFWD3, LOC100507110, NR1D2, KLF13, RGS18,
PTPRC, RBM5, RSAD2, NBPF20, NPIPB5, TRAPPC13, FCGBP, FAM161B, CTDSPL2, IRF5, RASEF, TSNAX-DISC1, LIMS1, CCDC88A, SRGAP2C, BCL7A, ABLIM1, MALAT1, BATF2, ZNF566, TCF4, ANKRD12, INO80D, MEIS1, SCFD1,
GABPB1-IT1, SF3B4, RBPMS2, TOP1, SH2D1B, MTR, HECTD1, ANKRD11, NKTR, WASHC4, H4C2, CLK4, LINC02915, CCNT1, CD79A, IL2RG, PCYOX1, GRB14, LGALSL, OXTR, LOC100505956, AP3D1, SLX4IP, ZNF655, B2M,
TET2, LGALS9, ADD1, USP9Y, TRIM74, RPS4Y1, PF4, TRIM4, FAM226B, ZNF83, HPS5, BDP1, TSPAN18, IL7, MIS18BP1, ZNF91, TENT4B, NGLY1, ASAP2, HBG2, C9ORF38, LOC642313, KIF21A, THAP6, LNX1,
KIAA1659, SKIC3, XAB2, FLJ13773, LOC100130278, MS4A7, TGS1, EHBP1, KCTD12, LOC100129917, LUZP1, SIKE1, CNTRL, P2RY12, EIF4G1, LOC100507625, ARHGAP18, SAMSN1, SYNJ2BP, IGSF6, VGLL4, JAK1, ANKRD36, ZNF254, RBM27,
CD3G, TRIR, PF4V1, NFAT5, PDZK1IP1, RNF19A, ZNF567, LY6E, SMA4, SSBP3-AS1, FTX, AKAP19, CHD9, P2RX7, XK, SNORD8, ANKRD36B, RICTOR, IFI27, SPAG9, TUBB1, CEP350, MAP3K7CL, SEC14L5, BICD2,
SPARC, SNORA21, H2BC21, ZFP91, LSP1, GRHL1, SLFN5, TNFSF4, GPS2, CD7, SMC3, PP12708, ELOVL7, SERPING1, IQGAP1, EHMT1, STON2, MYL9, GBP1, PLEKHA2, LTBP1, TMEM158, IFI44L, RIF1, BEND2,
SNRNP48, TBC1D10A, IKZF3, STK24, PPBP, GPAM, IFI6, SCAF11, PHF3, TRBV27, A2M-AS1, TEP1, LOC100510009, RESF1, ZBED1, ANKRD13D, KLRC1, CD3E, LOC285178, ZNRD2-DT, DDX11L2, PPP1R10, BOD1L1, MMD, PWAR5,
P2RY13, KLHL24, ALOX12, MPIG6B, H4C3, SART3, MOGAT1, PDGFA, LTN1, TRIM14, C16orf54, NEXN, LOC100289333, ATXN7L3B, CXorf38, CYP3A5, TTC3, SLC25A36, SLC16A10, EIF1AY, RGPD2, ANKRD20A9P, DENND11, CAVIN2, H2AC8,
TASL, PRKAR2B, ALDH1A1, CDC42-IT1, SARS1, LRRN3, LOC100507281, GTF2H3, MX1, RPL13P5, SOS1-IT1, NFATC2IP, UBN1, MED18, LOC100506312, PDGFRL, CCDC186, ZNF785, TRMT2B, CEP290, CEP295, ATP8B1, KIR2DS2, RAD23A, ZNF641,
SPON2, CABP5, KCNJ2, CD40LG, LOC100134822, WDR36, IFIT2, TLR7, PBX1, SECISBP2L, ZBED6, KDM5D, FAM169A, CHD4, UBE2H, EZH1, CXCL9, IFIT3, LPGAT1, KMT2A, H3C10, LOC100509683, XAF1, ARID4B, PABPC3,
CMPK2, SON, RPAP2, LINC00528, THRAP3

Down-regulated or lower (245):
ACP3, ADM, ADSS2, ADTRP, ALG5, ANKRD19P, ANXA1, AP3M2, APCDD1, APOBEC3B, AQP9, AREG, ARL2BP, ATP6V0E1, BABAM2-AS1, BBS12, BIK, BMP8B, BPI, BRK1, BTBD18, CAV1, CCL20, CCL3, CCL4,
CCNA2, CCNB1, CCR10, CCRL2, CDC20, CDC45, CDK1, CDKN3, CENPM, CENPU, CEP55, CHAC2, CHN1, CLHC1, CMTM2, COXFA4L3, CREM, CRISP3, CTLA4, CXCL1, CXCL2, CXCL3, CXCL8, CYB5D1, DDIT4,
DDX50, DEFA3, DEPDC1B, DLEU2, DLGAP5, DTL, DUSP4, E2F8, EEF1E1, EIF3C, ELANE, ELL2, EMC7, ENO1-AS1, EREG, ERMN, ETFRF1, F3, FABP5, FAM177A1, FOSL2, G0S2, GADD45A, GADD45B, GGH,
GJB2, GJB6, GLDC, GPR34, GPR84, GUK1, GUSBP5, GZF1, GZMK, HCAR3, HMMR, HP, HPR, HSP90B1, HYPK, ICOS, IDI2-AS1, IER3IP1, IGHG2, IGHV3-48, IGKV1D-8, IGKV1OR2-108, IGKV4-1, IGLV1-36, IGLV1-40,
IGLV1-44, IGLV2-11, IGLV2-23, IK, IL10, IL1B, IL24, IL6, ING2, ITGA3, JCHAIN, KANSL1-AS1, KIF11, KIF20A, KIF28P, KISS1R, LINC00996, LOC100129104, LOC100131015, LOC100288781, LOC100289251, LOC100505497, LOC100505729, LOC100506076, LOC100506083,
LOC100506100, LOC100506201, LOC100507049, LOC100507286, LOC100507307, LOC100507375, LOC100507376, LOC100508426, LOC100509558, LOC101929162, LOC145474, LOC148413, LOC348162, LOC644613, LOC652493, LOC727820, MAD2L1, MAT2B, MCEMP1, MELK, METRNL, MIF-AS1, MME, MMP8, MND1,
MPHOSPH6, MRPL47, MRPS15, MS4A4A, MTPN, MZB1, MZT1, NAMPT, NCAPG, NDC80, NFIL3, NFKBIZ, NOPCHAP1, NR4A2, NUDT9P1, NUF2, OAZ3, OCIAD2, OIP5, OLFM4, OLR1, OR7D2, OR7E14P, PANK2, PARL,
PBK, PCLAF, PDE4B, PFKFB3, PHLDA1, PKHD1L1, PLA2G7, PLBD1, PLCG1-AS1, PLEKHH1, PLK2, PMCH, PPIF, PPIL1, PRC1, PTS, PTTG1, RANBP1, REL, RGS1, RNF182, RPLP2, RRM2, RSPH10B2, S100A12,
S100A8, SEC11C, SERPINB2, SLC16A6, SLC22A4, SLC2A14, SLC2A3, SLC7A5, SNAI1, SNORA66, SNRPE, SOCS2, SOCS3, ST6GALNAC1, ST8SIA1, TBC1D8, TENT5C, THBD, THBS1, THOC7, TIPARP, TMEM200B, TMEM52B, TNFRSF10C, TNFRSF17,
TNNT1, TOX2, TPX2, TREM1, TRIM61, TSIX, TTK, TXN, TXNDC5, TYMS, UAP1, UBE2C, UHRF1, USP3-AS1, WBP2, XIST, ZDBF2, ZNF165, ZNF331, ZNF674-AS1

Study: GSE23687
